# CPC006 VCAP 24H-tgx-115-160.0

Organism: Homo sapiens
Source: Enrichr library LINCS L1000 Chem Pert
Set type: genes differentially expressed after treatment with a drug or compound
Resource: https://clue.io/

Up-regulated or higher (41):
- ABCA5 (ATP binding cassette subfamily A member 5)
- ADAMTS8 (ADAM metallopeptidase with thrombospondin type 1 motif 8)
- ADCYAP1 (adenylate cyclase activating polypeptide 1)
- AKAP13 (A-kinase anchoring protein 13)
- ALOX5AP (arachidonate 5-lipoxygenase activating protein)
- AOX1 (aldehyde oxidase 1)
- AP1S1 (adaptor related protein complex 1 subunit sigma 1)
- ATP2B1 (ATPase plasma membrane Ca2+ transporting 1)
- BCAP29 (B cell receptor associated protein 29)
- BET1 (Bet1 golgi vesicular membrane trafficking protein)
- BEX4 (brain expressed X-linked 4)
- CAPN10 (calpain 10)
- CASP6 (caspase 6)
- CCNA2 (cyclin A2)
- CDC14A (cell division cycle 14A)
- CDK1 (cyclin dependent kinase 1)
- CFH (complement factor H)
- CGGBP1 (CGG triplet repeat binding protein 1)
- DDB2 (damage specific DNA binding protein 2)
- DNAJC6 (DnaJ heat shock protein family (Hsp40) member C6)
- DPM2 (dolichyl-phosphate mannosyltransferase subunit 2, regulatory)
- DYNLT1 (dynein light chain Tctex-type 1)
- FERMT2 (FERM domain containing kindlin 2)
- FUBP1 (far upstream element binding protein 1)
- GAR1 (GAR1 ribonucleoprotein)
- GGCX (gamma-glutamyl carboxylase)
- GNG13 (G protein subunit gamma 13)
- GPER1 (G protein-coupled estrogen receptor 1)
- HIP1R (huntingtin interacting protein 1 related)
- NRF1 (nuclear respiratory factor 1)
- NRSN2 (neurensin 2)
- NRTN (neurturin)
- PROM1 (prominin 1)
- SYNRG (synergin gamma)
- TALDO1 (transaldolase 1)
- TANC2 (tetratricopeptide repeat, ankyrin repeat and coiled-coil containing 2)
- TBC1D1 (TBC1 domain family member 1)
- TOP2A (DNA topoisomerase II alpha)
- ULK2 (unc-51 like autophagy activating kinase 2)
- ZNF783 (zinc finger protein 783)
- ZNHIT2 (zinc finger HIT-type containing 2)

Down-regulated or lower (104):
- ACOT13 (acyl-CoA thioesterase 13)
- ACTB (actin beta)
- ACTR5 (actin related protein 5)
- ADAM5 (ADAM metallopeptidase domain 5 (pseudogene))
- ADCY1 (adenylate cyclase 1)
- ADGRE3 (adhesion G protein-coupled receptor E3)
- ALOX12 (arachidonate 12-lipoxygenase, 12S type)
- ALOX12B (arachidonate 12-lipoxygenase, 12R type)
- AMD1 (adenosylmethionine decarboxylase 1)
- AMH (anti-Mullerian hormone)
- AMZ2 (archaelysin family metallopeptidase 2)
- AP4S1 (adaptor related protein complex 4 subunit sigma 1)
- APAF1 (apoptotic peptidase activating factor 1)
- APEH (acylaminoacyl-peptide hydrolase)
- ARHGDIB (Rho GDP dissociation inhibitor beta)
- ARHGEF40 (Rho guanine nucleotide exchange factor 40)
- ARL1 (ARF like GTPase 1)
- ASB1 (ankyrin repeat and SOCS box containing 1)
- ATP5MJ (ATP synthase membrane subunit j)
- ATP6V1D (ATPase H+ transporting V1 subunit D)
- ATP8B4 (ATPase phospholipid transporting 8B4 (putative))
- AURKA (aurora kinase A)
- BAD (BCL2 associated agonist of cell death)
- BCL6 (BCL6 transcription repressor)
- BGN (biglycan)
- BMP1 (bone morphogenetic protein 1)
- BTD (biotinidase)
- BTN3A1 (butyrophilin subfamily 3 member A1)
- CADM4 (cell adhesion molecule 4)
- CALR (calreticulin)
- CAMK2G (calcium/calmodulin dependent protein kinase II gamma)
- CAT (catalase)
- CD47 (CD47 molecule)
- CD6 (CD6 molecule)
- CD84 (CD84 molecule)
- CD86 (CD86 molecule)
- CDC16 (cell division cycle 16)
- CDH18 (cadherin 18)
- CDKL3 (cyclin dependent kinase like 3)
- CDKL5 (cyclin dependent kinase like 5)
- CEP97 (centrosomal protein 97)
- CES3 (carboxylesterase 3)
- CHRNA5 (cholinergic receptor nicotinic alpha 5 subunit)
- CIAO3 (cytosolic iron-sulfur assembly component 3)
- CLDN9 (claudin 9)
- CLTCL1 (clathrin heavy chain like 1)
- COA1 (cytochrome c oxidase assembly factor 1)
- COL5A1 (collagen type V alpha 1 chain)
- CYP2D6 (cytochrome P450 family 2 subfamily D member 6 (gene/pseudogene))
- DAXX (death domain associated protein)
- DBN1 (drebrin 1)
- DCAKD (dephospho-CoA kinase domain containing)
- DDOST (dolichyl-diphosphooligosaccharide--protein glycosyltransferase non-catalytic subunit)
- DEGS1 (delta 4-desaturase, sphingolipid 1)
- DKC1 (dyskerin pseudouridine synthase 1)
- DUSP3 (dual specificity phosphatase 3)
- EED (embryonic ectoderm development)
- EGFR (epidermal growth factor receptor)
- ELMO1 (engulfment and cell motility 1)
- EPS8L2 (EPS8 signaling adaptor L2)
- FERMT2 (FERM domain containing kindlin 2)
- FGF18 (fibroblast growth factor 18)
- FOLH1 (folate hydrolase 1)
- FRAT2 (FRAT regulator of Wnt signaling pathway 2)
- FUBP1 (far upstream element binding protein 1)
- FUT2 (fucosyltransferase 2 (H blood group))
- GABRG2 (gamma-aminobutyric acid type A receptor subunit gamma2)
- GFI1B (growth factor independent 1B transcriptional repressor)
- GK (glycerol kinase)
- GMIP (GEM interacting protein)
- GMPR2 (guanosine monophosphate reductase 2)
- GNB3 (G protein subunit beta 3)
- GPATCH3 (G-patch domain containing 3)
- GPX7 (glutathione peroxidase 7)
- GRK3 (G protein-coupled receptor kinase 3)
- GTF2A1 (general transcription factor IIA subunit 1)
- GUCA2B (guanylate cyclase activator 2B)
- GUCY1A2 (guanylate cyclase 1 soluble subunit alpha 2)
- H2AC8 (H2A clustered histone 8)
- HNRNPC (heterogeneous nuclear ribonucleoprotein C)
- HROB (homologous recombination factor with OB-fold)
- ICMT (isoprenylcysteine carboxyl methyltransferase)
- IL1B (interleukin 1 beta)
- KIF14 (kinesin family member 14)
- KIFBP (kinesin family binding protein)
- LAGE3 (L antigen family member 3)
- LSR (lipolysis stimulated lipoprotein receptor)
- LYRM1 (LYR motif containing 1)
- MYL9 (myosin light chain 9)
- NPEPL1 (aminopeptidase like 1)
- OXCT1 (3-oxoacid CoA-transferase 1)
- PIP4K2B (phosphatidylinositol-5-phosphate 4-kinase type 2 beta)
- PLEKHH3 (pleckstrin homology, MyTH4 and FERM domain containing H3)
- PSME2 (proteasome activator subunit 2)
- REEP4 (receptor accessory protein 4)
- RPN1 (ribophorin I)
- SACK1E (scaffolding CK1 anchoring protein E)
- SNCA (synuclein alpha)
- STAT5B (signal transducer and activator of transcription 5B)
- TGFBR2 (transforming growth factor beta receptor 2)
- TIMM17B (translocase of inner mitochondrial membrane 17B)
- TMEM258 (transmembrane protein 258)
- TRAM2 (translocation associated membrane protein 2)
- ZC2HC1C (zinc finger C2HC-type containing 1C)
